Gene list: Loratadine-62.25 uM in DMSO-Rat-Primary rat hepatocytes-0.67d
Species: Rattus norvegicus
Database: Enrichr library DrugMatrix
Set type: genes differentially expressed in rat or human cells and tissues after a compound
Resource: https://ntp.niehs.nih.gov/drugmatrix/

Up-regulated or higher (312):
Mast4, Rab24, Pelo, P2ry2, Slc2a1, Anapc5, Smad5, Vegfa, Rpl32, Enpp3, Rps6, Cdh17, Gar1, Eif5, Nme2, Eif3g, Btg2, Rnf10, Cisd1, Spcs3, Casp4, Cnppd1, Cdv3l1, Ssr2, Nubp1,
Dnase2b, Maml3, Pgap6, Gabarap, Sdf2l1, Cr1l, Fasn, Apoe, Srm, Elovl1, C1qbp, Ubl4a, Pdia4, Clu, Pck2, Klf6, Tecpr1, Pfdn2, Fam120a, Ntmt1, Commd6, Pmvk, Camk2g, Iars1, Tmem147,
Mrpl28, Lamp1, Ube2f, Nsdhl, Bzw1, Gnptg, Timm13, Ctsf, Steap3, Pitpnb, Herpud1, Ddx21, Acsl4, Bms1, Esd, Hadhb, Rbm8a, Ccdc86, Atg101, Chac1, Tmed10, Nob1, Ybx3, Atf3, Lmbrd1,
Slc25a33, Fam162a, Sod2, Dnajc15, Comtd1, Stmn1, Cycs, Snx5, Nop58, Zfp36l1, Slc17a5, Cstb, Dennd5a, Mvk, Cavin3, Glmp, Rpl29, Mrto4, Rnh1, Manf, Secisbp2l, Tmem254, Manba, Mrps35, Lamtor1,
Wdr12, Ube2b, Psma4, Abcf1, Dnajb9, Lhpp, Ndrg1, Acy1, RGD1563521, Idi1, Tmem11, Rps10, Sec11a, Rad23b, Rps11, Atp6v1f, Eif4ebp1, Rpl6, Lars1, Mknk1, Gtpbp2, Creld2, Spp2, Gc, Pdcd2,
Gadd45a, Apoa1, Eif2s1, Grn, Ccng1, Dio3, Hspa8, Abcc2, Ppa1, Abhd17c, Sert1, Cyp2c11, Cyb5b, Atp6v1h, Ubqln1, Rpl23, Alkbh3, Eef1g, Nupr1, Mrpl17, Phb2, Grk2, Etf1, Cnn3, Msmo1,
G0s2, Pitrm1, Apoa2, Rpl39, Hmox1, Atp6v1c1, Adora1, Txndc12, Uqcrc2, Osbp, Stk10, Arl8b, Nme6, Ppp2ca, Pmm2, Pqbp1, Odc1, Skap2, P4hb, Timm8a1, Ddx50, Fam98a, Cyp51, Fkbp11, Esam,
Sdhb, Nlgn2, Egln1, Psph, Tmem126a, Rufy1, Grhpr, Fdft1, Oser1, Atp5mc1, Fbxo6, Rnps1, Mapk6, Tprg1l, Atp6v0b, Ifrd1, Wbp2, Pdrg1, Dnajc3, Rsl1d1, Ddx39a, Pacc1, Pecr, Cyb5a, Uap1l1,
Vdac3, Adprs, Cyp2c6, Nsun2, Hnrnpk, Rpl10, Ppp2cb, Gsta2, Farsb, Yae1, Fcf1, LOC100912041, Rrp7a, Asns, Comt, Sars1, Fbl, Lamtor3, Uso1, Shmt2, Gspt1, Pum3, Tollip, Eif2s2, Dgat2,
Abraxas2, Samm50, Lgals3, Npm1, Cyp1a1, Pole4, Dusp2, Dynll2, Acly, Tmbim6, Use1, Rab6a, Eef1e1, Rps15, Chordc1, Smox, Exosc4, Rps3a, Sc5d, Gpnmb, Mthfd2, Ccdc47, Rps20, Chchd4, Fads1,
Gnb1, Npc2, Azgp1, Trappc2l, Rbm3, Abcb11, Dpp7, Csgalnact2, Yars1, Cad, Vegfb, Clk2, C1h11orf98, Psmd2, Cd63, Plin3, Adh1c, Cnot10, RGD1565157, Xpo1, Stbd1, Ttc13, Tmem256, Plpp5, Ethe1,
Prelid1, Bckdhb, Fads3, Cyp3a23-3a1, Kcna2, Map2k1, Mrps5, Btf3, Lss, Acss2, Ap1ar, Hspe1, Psat1, Mrps18b, Fbxo7, Paics, Creg1, Dot1l, Mgmt, Ctsl, Rpl21, Rpl12, Bri3, Mvd, Cdc50a,
Nomo1, Eif3a, Cmss1, Slc3a2, Hspa5, Cars1, Mtor, Hspb8, Gars1, Pts, Churc1, Hbs1l

Down-regulated or lower (288):
Sms, Abhd2, Lypla2, RGD1564906, Phlda3, Nr0b2, Itih3, Golga7, Tmem50a, Slc25a3, Akr7a3, Clcc1, Hao2, Lcat, Cdh1, Pgam1, Glod5, Snrpel1, Uqcrh, Irf1, Crym, Txn1, Ldha, Ube2g2, RGD1561181,
Tgm2, Dhrs1, Serpina3c, Dynll1, C4bpb, Cxcl11, Plg, Nfe2l2, Ccn2, Glul, Hadh, Cxcl16, Emc10, Rbis, Bmp1, Tsen34, Cfl1, Ppfibp1, Adtrp, Tubb4b, Stmp1, Ccl2, F10, Akr1c14, Glyatl2,
Gamt, Psma6, Serpina10, Rbbp7, Reln, Orm1, Lrpap1, Depp1, Tram1, Tmem176a, Prdx2, Tuba1b, Cp, Sft2d2, Srd5a1, Fabp1, Lurap1l, Tspan12, Cbfb, Psme1, Serpinb9, Dnpep, Tacr1, Ccni, Asgr1,
Rhoc, Slc40a1, Ankrd13c, Cdc42, Sorbs2, Rab11a, Pnrc1, Psma2, Aldh3a2, Pccb, Fat1, C13h1orf115, Cdo1, Ube2r2, Alad, Cav1, Cideb, Sigmar1, Arhgap8, Slc39a4, Nek9, Atp5mf, Psmb10, Cpb2, Serpina3m,
Micos10, Acadl, Vmp1, Rpl10a, Cnp, Psme2, Pfdn1, Tagln, Ilk, Tes, Crot, Csrp1, HSD3B, Havcr1, C4bpa, Myadm, S100a16, Tubb5, Rarres2, Pawr, Bsg, Nrep, Acaa2, Tmem128, Sod1,
Snx3, Gldc, Pgrmc1, Atp5mc2, Tspan3, Dram2, Tmed9, Marcksl1, Urah, Rras2, Diaph1, Ptgr1, Rbp1, Vtn, Tnfaip1, Atp5pb, Serpina3n, Stradb, Ndfip1, Ubl3, Palm2akap2, Pdlim1, Agrn, Calm2, Pkdcc,
Ebpl, Gstp1, Sdcbp, Rida, Prr13, Hsd17b6, Trak2, Mterf4, Prdx1, Flna, Avpr1a, Gpx2, Stard10, Fetub, Lcn2, Slc31a2, Cyp2f4, Gstm1, Carhsp1, Mxd4, Btbd2, Tars1, Lsr, Ak3, Pcbp1,
Tagln2, Slc22a18, Kdelr1, Sh3bgr, Hnrnpm, Calm3, Osgin1, Mgst1, Cd302, Serping1, Atp5f1a, Ywhah, Ca3, Arf4, Stap2, Nap1l4, Vdac2, Nqo1, Hnrnpa1, Clp1, Rnls, LOC120101643, C2, Nme3, Hmgn1,
Ctnnal1, Nedd8, Fth1, Itih4, Tmem14c, Dpp4, Cuta, Tsku, Rraga, Tm4sf4, Pttg1ip, Akt1, Pon1, LOC685548, Cd2ap, Ugdh, Adam15, Ttyh3, Apcs, Sptbn1, Acta1, Nipsnap1, Cldn3, Sult1a1, Hsbp1,
Selenop, Rnf5, Tnip1, LOC100910973, Ldhal1, Mal2, Cxcl1, Tmem223, Gtf2b, Apoc1, Atp5mc3, Kank1, Dstn, Pah, C10h5orf15, Psmb7, Pbld1, Rnf19a, Rack1, Pabir1, Cox7b, Tmem43, Cyp2c22, Mpc1, Hrg,
Fabp7, Msrb1, Ephx1, Selenof, Alb, Cops9, Popdc2, Psma5, Gbe1, Pon2, Tfrc, Tmem205, Dusp3, Wdr1, Sox4, Khk, Hp, Arl6ip5, Srsf11, Ddi2, Proc, Mfge8, Dync1li2, LOC100125365, Gstt3,
Cfi, Nipsnap3a, Retsat, Ei24, Ndufa3, Pkp2, Mtarc2, Gclc, Mgat1, Map2k5, Rnase4, Selenbp1, Swi5
